# A549 ENMD-2076 10NM 24H

Organism: Homo sapiens
Source: Enrichr library Sciplex Drug Perturbation Signatures 2025
Set type: genes differentially expressed after treatment with a drug or compound
Resource: https://jaspar.elixir.no/

Up-regulated or higher (499):
BRK1, POTEF, ZNF106, TKT, ALDH1A1, NOP56, PTPRJ, SLC9A2, ACTN4, ERCC4, INPP4B, FOXRED2, SOCS5, DENND5B, YY1, PUM1, ACLY, NFATC2IP, DIAPH3, PRNP, KANSL1, COX8A, ATXN10, MLEC, CTCF,
GPATCH4, WDR70, BASP1, TPR, POLDIP3, NUP62, ACTG1, SCD, VTI1A, VCP, ROCK2, EVA1C, ADAR, RCOR1, PKM, NBAS, FPGS, CNOT1, PTBP1, FKBP8, RPL35A, EIF5AL1, GPBP1, ANKRD11, PSD3,
RFX3, PTMS, FLNA, UHMK1, CCDC14, SLC38A6, RRBP1, ARL6IP5, TM4SF4, AKR1C3, FANCI, HSP90AB1, CDK5RAP2, CENPF, LMF2, LCOR, GALNT1, POLR2L, NBDY, AGPS, KMT2C, STAG2, THRAP3, RNF38, CD320,
AKR1C1, EMC10, PRPF8, LPP, GTF3C1, SLMAP, NCAPD2, DTD1, ZNF407, LRMDA, BRD3, SMC6, PHF20L1, KRT18, TMEM131, YWHAE, PSMF1, RPS12, HNRNPU, BRCA2, HMMR, PYGB, MMS22L, THOC2, NEB,
ARPC2, S100A10, ATXN3, FAT1, UBP1, VMP1, RSL1D1, ILF3, PLCE1, TUBA1B, ZBTB38, PTP4A1, AKR1B1, FBL, INF2, EDF1, NUCB1, EMP3, POLK, AK1, TIMELESS, CTSD, JADE2, AKAP10, IMMP2L,
TMEM167A, SEMA4B, PLCXD3, HIF1A, DYNC1H1, RRP1B, NTRK3, CCND1, CHORDC1, EHMT1, RARB, APRT, RYBP, ARHGAP35, CEP128, LATS1, ZC3H15, TIMP2, TOP2A, TRAP1, CACNB4, SNW1, EML5, ITFG1, KIF21A,
GNAI3, KLHL28, COPA, RAB33B, ASPM, MKI67, RAD23B, METTL15, CAMSAP2, STAM2, CASP8AP2, SERPINH1, BIRC6, EIF4E, ANXA2, CENPP, PAXIP1, DNM2, POLA1, CYP2S1, S100A6, ELOB, LYN, ANKIB1, SLC1A5,
CPSF4, HCFC1, TM4SF20, ZEB1, MORC4, GPC6, RPS19, GANAB, RPSA, LDHB, GAPDH, RTN3, MYLK, FUS, NQO1, CDK12, RPS8, SLC7A5, ATG9A, SFXN1, CEP152, NEDD8, KRT81, S100A4, AFTPH,
CDKAL1, SLC35B4, SNRPB2, NEBL, CREM, HNRNPUL1, MTMR3, MCM4, AHNAK2, AKR1C2, EPHX1, EIF4G2, SLC38A10, ZFR, PALS2, SH3RF1, LRIG1, YAP1, SYNE2, HSPD1, DGKD, RPL15, JUP, NRIP1, SERTAD2,
OGDH, SH3D19, STT3B, CKAP5, AGTPBP1, HSPB1, BRCA1, UBE2J2, MPZL1, PRDX1, TRIM66, NAMPT, MYO1E, TBC1D4, UBR5, RPL13A, CENPK, NOL11, CAVIN1, SRSF7, ELF3, LRP11, SPIDR, NCAPG2, RNPEP,
PACS1, TMCC1, ARFGEF1, HNRNPA2B1, RHOBTB1, RPS29, NQO2, ALG8, AK8, KPNA2, GOT2, PDS5B, ABTB3, TCP1, SLC2A6, HSPH1, IGFBP3, COG5, MUSK, PIR, PDXK, TAF3, G3BP2, PHACTR4, CCAR1,
PSMD1, EXOC6B, FADS2, USP37, RANBP2, TJP1, SCAMP1, OPA3, RB1, PRPF40A, KAT6A, DDX54, DDX56, CCT7, BBS4, COPB1, TIMM50, CLTC, DIS3L2, TBC1D5, PSMA1, VEZT, UBB, EGFR, SPICE1,
CDK4, PLEKHA1, XPC, LARP4B, GRSF1, RUFY2, RPS4X, TFDP2, SRPK2, KPNB1, USP32, LGR4, ALDH3A1, RAB3B, C1QBP, PNN, CSNK2A2, LMNA, TMED4, E2F3, GLG1, RSRP1, TMBIM6, LOC112694756, HEATR5A,
TRMT2B, MAP3K1, FAM222B, TAF1, CHST11, TUBG1, PSAT1, MED13, DUSP4, LDLR, LDHA, KIF18A, RBM47, MCM10, FAM91A1, CISD1, RPS15, GLB1, CYB5B, ENO1, SIPA1L3, COPE, MSI2, DYNLL1, SAMD1,
AFF4, MTDH, TEX2, DPP9, RNF213, KIF14, MAP1B, STAT3, DDX17, ACTR2, PDE4B, KCTD1, KDELR1, VPS72, RPH3AL, MACF1, ADD1, AKR1B10, P4HB, SRP72, EYA4, ACBD6, MEF2A, NRCAM, WLS,
SKIL, CELSR1, SBNO1, USP3, AMMECR1L, TXN2, PTPRA, SLC25A3, ATXN1, PITRM1, PDIA6, RHBDD2, CEP89, ILF2, SKAP2, ATG7, TBCD, YWHAB, EIF2S3, ARL4C, NSFL1C, NR2C2, TM4SF1, ASXL2, MAML2,
EIPR1, MAN2B2, RNF10, COX6B1, ITFG2, TMTC2, ZBTB35, AATF, CENPB, WDFY3, PRR12, HTATSF1, RPS6, TUBB, CRK, PCBD2, ATAD2, GPC1, ARHGAP18, YES1, UBC, RRM2, UCHL1, FANCD2, DYRK1A,
MARCHF7, MAST2, FTH1, ANTXR1, SYNGR2, MGAT5, ANXA11, HNRNPAB, RPL32, KRT8, HACD3, KIF22, TMEM230, MYOF, AFG2A, GOLIM4, FTL, SRRM2, PTRH2, MDN1, EPB41L5, TOB1, WWOX, RPL5, RAD9A,
SHCBP1, MYL6, TAOK3, BSG, EIF4G1, SQSTM1, RDH11, HSP90AA1, KRT7, PTPN14, RPL8, TPT1, HMGCS1, ELP5, MCM3, CAND1, UBE2Z, CREBBP, ALDH3A2, PCM1, PGK1, RPLP1, JAK1, ANXA7, SLC35F3,
ARHGEF12, WWP2, G3BP1, SDC1, PRTFDC1, RDX, RBFOX3, PFN1, CENPE, RPAP3, TTC17, NCOA3, ITPRID2, NOL10, BLTP2, RNF167, CDC123, ZNF668, BLVRB, ANXA1, JPT1, NDUFS1, SLF2, NFE2L2

Down-regulated or lower (500):
ABCC3, ABHD18, ABL2, ACAP2, AGFG1, AGPAT2, AHCYL2, AKT3, ALDH7A1, ANK3, ANKRD26, ANKRD28, ANKRD44, ANP32A, ANP32B, ANXA4, AP1G1, AP3B1, APBB2, APP, ARHGAP26, ARHGAP42, ARHGAP5, ARHGEF1, ARHGEF28,
ARID1B, ARID4B, ARIH1, ARSD, ATE1, ATG10, ATOSA, ATP1B1, ATP2A2, ATXN7, AUH, AUTS2, AVL9, AXL, B3GALNT2, BABAM2, BAG1, BAIAP2L1, BAZ1A, BAZ2A, BCAS3, BICC1, BICD1, BICRAL, BLTP3B,
BMERB1, BMPR1B, BMPR2, BRAF, BTG1, CA12, CACNA1D, CACNA2D1, CALU, CAMK1D, CAMK2D, CAMKMT, CAPRIN1, CCDC137, CCDC88A, CCNY, CCNYL1, CD44, CD46, CD63, CDK19, CDK5RAP1, CDR2, CEACAM6, CEMIP2,
CEP112, CEP290, CFAP44, CFLAR, CHD7, CHD9, CHKA, CHPT1, CLASRP, CLSTN1, CNKSR3, CNNM2, CNTN1, CNTNAP3B, COG7, COL4A3, COL4A6, COL5A2, COQ10B, COX4I1, CP, CPEB4, CPT1A, CRY1, CSGALNACT1,
CST3, CTBP2, CUL3, CUX1, CYP24A1, DAD1, DAPK1, DCAF7, DDX5, DENND1A, DHRS3, DIP2B, DNAJC11, DNM1L, DOCK9, DPM1, DPY19L3, DYNC2I1, ECE1, ECI1, EHBP1, EIF5, ENAH, ENOSF1, EPS8,
EZR, FAF1, FAF2, FAM133B, FBXL17, FBXL18, FBXL20, FCGBP, FCHSD2, FGD4, FGG, FILIP1, FLVCR1, FMNL2, FN1, FNBP4, FNDC3A, FOCAD, FRYL, FSTL4, FZR1, GABPB1, GAPVD1, GAREM1, GFPT1,
GIPC1, GLIS3, GMDS, GOLPH3L, GPATCH8, GPCPD1, GPRC5A, GRAMD1A, GRAMD1B, GSR, GTF2I, GTF2IRD1, GULP1, HADHA, HAGH, HERC1, HERC2, HIP1, HLCS, HLTF, HM13, HMGXB3, HORMAD1, IBTK, IGF1R,
IGF2BP3, IGFBP4, ITGAV, ITGB4, ITGB5, ITPRIPL2, ITSN1, KANTR, KATNBL1, KCNT2, KDM3B, KIF11, KIF13A, KIF13B, KLF3, KLHDC10, KLHL5, KMT2E, KMT5B, KYNU, LARP1, LGALS3BP, LGSN, LIMCH1, LITAF,
LLGL2, LMTK2, LPGAT1, LRBA, LRCH3, LRP10, LRP5, LRRK2, LSM14A, MAGED1, MAGI3, MAML3, MAP2K4, MAP4, MAP7, MAPK6, MAU2, MBD4, MBNL1, MCU, MDFIC, MED13L, MEIS3, METAP2, METTL8,
MFHAS1, MGST1, MICU1, MKLN1, MLLT10, MLPH, MLXIP, MPG, MPRIP, MRE11, MROH1, MTUS1, MUC5AC, MUC5B, MYADM, MYO10, MYO19, MYO1D, MYO6, NBR1, NCOA1, NECTIN2, NEDD4, NETO2, NFATC3,
NFIA, NFX1, NLK, NPAS2, NPEPPS, NPM1, NR4A2, NRF1, NRG1, NSMCE2, NSRP1, NUMB, NUP88, OGA, OPHN1, ORC3, PAFAH1B1, PAPPA, PARD3, PARN, PATJ, PCDH9, PCED1B, PCLO, PCNX1,
PDE10A, PDE3A, PDE4D, PDE7A, PDE8A, PDLIM5, PDS5A, PDXDC1, PECR, PER2, PHACTR2, PHC3, PHF14, PHKA2, PHLPP2, PI4KA, PIAS1, PICALM, PIK3C2A, PIK3R4, PKP4, PLCB1, PLCB4, PLEC, PLEKHH2,
PLPP2, PMEPA1, POLR1A, PON2, PPARG, PPFIBP1, PPHLN1, PPP1R9A, PRKCA, PRKD3, PRKDC, PRTG, PSEN1, PSMB7, PSME4, PSPH, PTBP3, PTCD3, PTPN4, PUM2, R3HDM1, RAB1A, RAB2A, RAB31, RANBP17,
RAP1GAP, RBM20, RBM39, RBMS1, RERE, RFX2, RFX7, RHPN2, RIN2, RNF115, RNF19A, ROBO1, RORA, RPAP2, RPL11, RPL28, RPL3, RPS16, RPS18, RPS2, RPS21, RPS24, RPS5, RREB1, RTN4,
SCARB1, SCLT1, SCMH1, SEC23IP, SEC24A, SEC24B, SEC31A, SEMA3C, SEPTIN10, SEPTIN9, SERPINE1, SETDB1, SHANK2, SIDT1, SIL1, SKIC3, SLC12A2, SLC16A5, SLC20A2, SLC23A1, SLC25A13, SLC25A21, SLC25A37, SLC25A43, SLC2A3,
SLC35D4, SLC38A1, SLC39A11, SLC39A9, SLC49A4, SMAD3, SMIM29, SMURF2, SNAP25, SNX24, SPACA6, SPAG9, SPATA6L, SPG11, SPG7, SPPL3, SPRED1, SPTBN1, SPTLC2, SRGAP1, SRPK1, SRSF4, SSR1, ST6GAL2, STARD7,
STAU1, STK24, SUCO, SUMF1, SUPT5H, SUPT6H, SVIL, SYNE1, SYTL2, TAB2, TALDO1, TANC2, TANGO6, TASOR2, TBC1D8, TCF20, TCF25, TCP11L1, TET3, TFPI, TGFBR2, THEM4, THRB, THSD4, THSD7A,
TLK1, TLN1, TM9SF4, TMC7, TMED10, TMEM156, TMEM245, TNFRSF10B, TNFRSF21, TNRC18, TNRC6A, TNRC6B, TNS4, TOP6BL, TOX4, TP53, TP63, TRA2A, TRIP12, TSC22D2, TTC1, TTC19, TTC28, TUBD1, TULP3,
TXLNA, TXNRD1, UBA2, UBE2G1, UBE2H, UBE2O, UBE2R2, UBE3A, UBTD2, UBTF, UGGT1, USP11, USP34, USP36, USP47, USP53, VAPB, VCL, VDAC1, VGLL4, VPS13C, VPS53, VPS54, WASHC5, WDFY1,
WDPCP, WDR26, WDR44, WIPF1, WSB1, WWC1, WWC2, WWP1, XRCC6, XRN2, XRRA1, YEATS2, YWHAQ, YWHAZ, ZBTB20, ZFAND3, ZFAND6, ZFP64, ZFYVE16, ZNF609, ZNF638, ZNF766, ZSWIM5, ZSWIM6, ZSWIM7
